# CPC019 HT29 6H-BRD-K57309821-10.0

Organism: Homo sapiens
Source: Enrichr library LINCS L1000 Chem Pert
Set type: genes differentially expressed after treatment with a drug or compound
Resource: https://clue.io/

Up-regulated or higher (27):
ABCA1 AJAP1 APOO AQP1 ASGR1 ATN1 BSPRY BZW1 CDC45 CDK19 CHI3L1 DEPDC5 DICER1 DNAJC24 EGFR EHBP1 ELAVL1 FKBP4 GCFC2 GCNT3 HAGH HLF PPP1R17 RXYLT1 SH3BP5
TSPAN3 URI1

Down-regulated or lower (34):
AAGAB ACOX1 ADCY9 ADK AFF1 ALDH9A1 ALDOA ANK1 ANK2 APOOL BAG3 CHD5 CLEC1B CMAS COL4A3 CRY2 DENR DTX2 DUSP22 EPB41L1 FRMPD4 IDUA IFRD1 L1CAM NPHP4
NR3C1 NTRK2 PMVK PRAMEF12 RAP2A TRPM3 TSKU ULK2 ZNF395
